# Roxatidine

Organism: Homo sapiens
Source: Enrichr library Proteomics Drug Atlas 2023
Set type: proteins whose abundance changes after treatment with a compound
Resource: https://www.nature.com/articles/s41587-022-01539-0

Up-regulated or higher (144):
- ARHGAP28 (Rho GTPase activating protein 28)
- ARL6IP1 (ARL6 interacting reticulophagy regulator 1)
- ATP9A (ATPase phospholipid transporting 9A)
- ATXN7L3B (ataxin 7 like 3B)
- AURKB (aurora kinase B)
- B2M (beta-2-microglobulin)
- CCDC15 (coiled-coil domain containing 15)
- CCDC9B (coiled-coil domain containing 9B)
- CCNB2 (cyclin B2)
- CEP112 (centrosomal protein 112)
- CETN1 (centrin 1)
- CHST15 (carbohydrate sulfotransferase 15)
- CIPC (CLOCK interacting pacemaker)
- CLNS1A (chloride nucleotide-sensitive channel 1A)
- COMMD6 (COMM domain containing 6)
- CRTC3 (CREB regulated transcription coactivator 3)
- CUL4A (cullin 4A)
- CUTA (cutA divalent cation tolerance homolog)
- DAPK2 (death associated protein kinase 2)
- DBI (diazepam binding inhibitor, acyl-CoA binding protein)
- DESI2 (desumoylating isopeptidase 2)
- DHRS2 (dehydrogenase/reductase 2)
- DUSP22 (dual specificity phosphatase 22)
- ELOF1 (elongation factor 1)
- ENO1 (enolase 1)
- EPB41L1 (erythrocyte membrane protein band 4.1 like 1)
- EPN3 (epsin 3)
- ERICH1 (glutamate rich 1)
- ERVMER34-1 (endogenous retrovirus group MER34 member 1, envelope)
- EVA1C (eva-1 homolog C)
- EVL (Enah/Vasp-like)
- EYS (EGF-like photoreceptor maintenance factor)
- F13A1 (coagulation factor XIII A chain)
- F2RL1 (F2R like trypsin receptor 1)
- FAM133B (family with sequence similarity 133 member B)
- FAM234A (family with sequence similarity 234 member A)
- FAM76A (family with sequence similarity 76 member A)
- FAT4 (FAT atypical cadherin 4)
- FBXO31 (F-box protein 31)
- FGFR1OP2 (FGFR1 oncogene partner 2)
- GABARAPL1 (GABA type A receptor associated protein like 1)
- GPN3 (GPN-loop GTPase 3)
- GSE1 (Gse1 coiled-coil protein)
- HAPLN3 (hyaluronan and proteoglycan link protein 3)
- HBS1L (HBS1 like translational GTPase)
- HIPK2 (homeodomain interacting protein kinase 2)
- HOXB9 (homeobox B9)
- HPF1 (histone PARylation factor 1)
- IFFO2 (intermediate filament family orphan 2)
- IFITM3 (interferon induced transmembrane protein 3)
- IFT38 (intraflagellar transport 38)
- IFT43 (intraflagellar transport 43)
- IL17RB (interleukin 17 receptor B)
- KBTBD6 (kelch repeat and BTB domain containing 6)
- KLHL29 (kelch like family member 29)
- KPTN (kaptin, actin binding protein)
- LMBR1 (limb development membrane protein 1)
- LTN1 (listerin E3 ubiquitin protein ligase 1)
- LZTS1 (leucine zipper tumor suppressor 1)
- MAGEA12 (MAGE family member A12)
- MAGEA2 (MAGE family member A2)
- MAN2A2 (mannosidase alpha class 2A member 2)
- MAST3 (microtubule associated serine/threonine kinase 3)
- MBOAT1 (membrane bound glycerophospholipid O-acyltransferase 1)
- MID1IP1 (MID1 interacting protein 1)
- MLXIP (MLX interacting protein)
- MOSPD1 (motile sperm domain containing 1)
- MRNIP (MRN complex interacting protein)
- MSH5 (mutS homolog 5)
- MTPN (myotrophin)
- MYCBP (MYC binding protein)
- NADK (NAD kinase)
- NDFIP2 (Nedd4 family interacting protein 2)
- NFE2L3 (NFE2 like bZIP transcription factor 3)
- NIPA1 (NIPA magnesium transporter 1)
- NIPA2 (NIPA magnesium transporter 2)
- NOP53 (NOP53 ribosome biogenesis factor)
- NUFIP1 (nuclear FMR1 interacting protein 1)
- PABPN1 (poly(A) binding protein nuclear 1)
- PANK1 (pantothenate kinase 1)
- PDCD7 (programmed cell death 7)
- PER2 (period circadian regulator 2)
- PEX12 (peroxisomal biogenesis factor 12)
- PIN1 (peptidylprolyl cis/trans isomerase, NIMA-interacting 1)
- PLEKHG2 (pleckstrin homology and RhoGEF domain containing G2)
- PLEKHJ1 (pleckstrin homology domain containing J1)
- POLR1D (RNA polymerase I and III subunit D)
- POLR2K (RNA polymerase II, I and III subunit K)
- PPP1CC (protein phosphatase 1 catalytic subunit gamma)
- PPP2CA (protein phosphatase 2 catalytic subunit alpha)
- PSMG4 (proteasome assembly chaperone 4)
- R3HDM1 (R3H domain containing 1)
- RAB3B (RAB3B, member RAS oncogene family)
- RBIS (ribosomal biogenesis factor)
- RCBTB1 (RCC1 and BTB domain containing protein 1)
- RCHY1 (ring finger and CHY zinc finger domain containing 1)
- REEP3 (receptor accessory protein 3)
- RFNG (RFNG O-fucosylpeptide 3-beta-N-acetylglucosaminyltransferase)
- RNF187 (ring finger protein 187)
- RRAS (RAS related)
- RXRA (retinoid X receptor alpha)
- SAMTOR (S-adenosylmethionine sensor upstream of mTORC1)
- SDC1 (syndecan 1)
- SELENOW (selenoprotein W)
- SFI1 (SFI1 centrin binding protein)
- SGCE (sarcoglycan epsilon)
- SHQ1 (SHQ1, H/ACA ribonucleoprotein assembly factor)
- SKA3 (spindle and kinetochore associated complex subunit 3)
- SLF2 (SMC5/6 complex localization factor 2)
- SMARCC2 (SWI/SNF related BAF chromatin remodeling complex subunit C2)
- SNCA (synuclein alpha)
- SOX4 (SRY-box transcription factor 4)
- SOX7 (SRY-box transcription factor 7)
- SS18 (SS18 subunit of BAF chromatin remodeling complex)
- STMN2 (stathmin 2)
- SVIP (small VCP interacting protein)
- TBX3 (T-box transcription factor 3)
- TESC (tescalcin)
- TMEM129 (transmembrane protein 129, E3 ubiquitin ligase)
- TMEM175 (transmembrane protein 175)
- TMEM181 (transmembrane protein 181)
- TMEM259 (transmembrane protein 259)
- TMEM64 (transmembrane protein 64)
- TPGS2 (tubulin polyglutamylase complex subunit 2)
- TPM2 (tropomyosin 2)
- TRHDE (thyrotropin releasing hormone degrading enzyme)
- TTC9C (tetratricopeptide repeat domain 9C)
- TULP4 (TUB like protein 4)
- UBE2S (ubiquitin conjugating enzyme E2 S)
- USP1 (ubiquitin specific peptidase 1)
- USP19 (ubiquitin specific peptidase 19)
- VCPKMT (valosin containing protein lysine methyltransferase)
- WDR54 (WD repeat domain 54)
- XBP1 (X-box binding protein 1)
- XIRP1 (xin actin binding repeat containing 1)
- XPA (XPA, DNA damage recognition and repair factor)
- ZNF101 (zinc finger protein 101)
- ZNF239 (zinc finger protein 239)
- ZNF276 (zinc finger protein 276)
- ZNF576 (zinc finger protein 576)
- ZNF579 (zinc finger protein 579)
- ZNF729 (zinc finger protein 729)
- ZNRD2 (zinc ribbon domain containing 2)
- ZWINT (ZW10 interacting kinetochore protein)

Down-regulated or lower (149):
ABCA7, ABCD1, ABCD4, ADAMTS7, AGPAT1, ALPK3, AMACR, ARHGEF35, ARL6IP4, ASAP3, ATG4D, ATP6V0A1, AUNIP, B3GNT3, BOLA1, BRD7, BSN, CABLES1, CASP9, CASZ1, CAV2, CCDC158, CD22, CDKN1B, CEP57,
CHRD, CKM, COL13A1, COL6A3, CRIPT, CROCC2, CYBA, CYBRD1, CYP4V2, DNAJB9, EIF4EBP1, ELOVL6, ENDOV, EPHA4, FBXO33, FGF19, FN1, GAPDH, GIN1, GJC1, GK5, GLRX, GXYLT1, HBA1, HEBP2,
HELQ, HINFP, ICAM5, IFNGR1, IFT70A, IGFN1, JAGN1, KBTBD11, KCTD21, KDELR2, KIAA0232, KLF13, KLK7, KMT2B, KMT5B, LCP1, LINGO1, LMF1, LRRC8B, MATR3, MED30, MED8, MFSD6, MRPS18C, MSLN,
MTIF3, MTMR8, MYH7B, MYO15B, NALCN, NCKAP5L, NGFR, NOTCH3, NQO2, OASL, OPA3, PCDHGA10, PCTP, PDE9A, PDP2, PFKFB1, PHLDB3, PIP, PLEKHH2, PLK4, PLPP6, PRPF40B, PRUNE1, PSMC1, RABEP2,
RGL3, RNF4, RNPEPL1, RPL26, SCLT1, SCNN1A, SDHAF4, SEMG1, SEPTIN4, SERINC5, SET, SF1, SH2B2, SH2B3, SLC26A11, SLC2A4RG, SLC30A6, SLC39A11, SLC39A7, SLC45A4, SLC6A17, SMAP1, SMC1B, SP4, SPEG,
STARD3NL, SUMO1, TCP11L1, TEN1, TMED2, TMEM102, TNNC2, TRPM4, VASN, VIM, WTIP, ZBED8L, ZC3H6, ZDHHC12, ZDHHC9, ZFAT, ZMYM6, ZNF136, ZNF219, ZNF280B, ZNF354B, ZNF395, ZNF490, ZNF658
